Organism: Homo sapiens
Source: Harmonizome dataset Tahoe Therapeutics Tahoe 100M Perturbation Atlas
Set type: drug perturbation
Association: gene-drug perturbation associations by differential expression of gene following drug perturbation
Measurement: gene expression by RNA-seq

Increased expression (50):
EGFR, DENND4A, MLLT10, IGF2, GPRC5A, EXT1, MEF2A, CLIC4, TPD52, ITPR2, TAX1BP1, ABTB2, TBC1D22A, ERRFI1, TMEM87A, PGK1, PTPRM, VMP1, ROBO2, PPFIBP1, NAMPT, MYO6, LRBA, HSPD1, ZSWIM6,
USP9X, GLG1, RAB7A, VOPP1, JMJD1C, RPS6, PRRC2C, PDE4D, AKAP13, RPS16, ERO1A, ETNK1, FNDC3B, FLNB, RB1CC1, DSPP, MMAB, AFF1, USP34, LDHA, LUC7L3, BIRC6, FN1, GOLGA4, PTPRJ

Decreased expression (52):
- GAPDH (glyceraldehyde-3-phosphate dehydrogenase)
- VIM (vimentin)
- NDRG1 (N-myc downstream regulated 1)
- HSP90B1 (heat shock protein 90 beta family member 1)
- HSP90AB1 (heat shock protein 90 alpha family class B member 1)
- HSP90AA1 (heat shock protein 90 alpha family class A member 1)
- SERPINE1 (serpin family E member 1)
- GBE1 (1,4-alpha-glucan branching enzyme 1)
- PARD3 (par-3 family cell polarity regulator)
- IMMP2L (inner mitochondrial membrane peptidase subunit 2)
- KMT2C (lysine methyltransferase 2C)
- KANSL1 (KAT8 regulatory NSL complex subunit 1)
- AKAP12 (A-kinase anchoring protein 12)
- HERC4 (HECT and RLD domain containing E3 ubiquitin protein ligase 4)
- PTMA (prothymosin alpha)
- RPLP1 (ribosomal protein lateral stalk subunit P1)
- RAP1B (RAP1B, member of RAS oncogene family)
- FNIP1 (folliculin interacting protein 1)
- KMT2E (lysine methyltransferase 2E (inactive))
- SBF2 (SET binding factor 2)
- SEMA3A (semaphorin 3A)
- NAV2 (neuron navigator 2)
- ACTG1 (actin gamma 1)
- RPL23 (ribosomal protein L23)
- AGAP1 (ArfGAP with GTPase domain, ankyrin repeat and PH domain 1)
- PTK2 (protein tyrosine kinase 2)
- PALM2AKAP2 (PALM2 and AKAP2 fusion)
- TPT1 (tumor protein, translationally-controlled 1)
- PRKCA (protein kinase C alpha)
- NPAS2 (neuronal PAS domain protein 2)
- ASPH (aspartate beta-hydroxylase)
- GPC6 (glypican 6)
- PABPC1 (poly(A) binding protein cytoplasmic 1)
- NIPBL (NIPBL cohesin loading factor)
- IGFBP5 (insulin like growth factor binding protein 5)
- NFAT5 (nuclear factor of activated T cells 5)
- TMSB10 (thymosin beta 10)
- EIF1 (eukaryotic translation initiation factor 1)
- ITGB1 (integrin subunit beta 1)
- RNF24 (ring finger protein 24)
- FTL (ferritin light chain)
- IQGAP1 (IQ motif containing GTPase activating protein 1)
- DLG1 (discs large MAGUK scaffold protein 1)
- CLINT1 (clathrin interactor 1)
- SNX9 (sorting nexin 9)
- ZNF292 (zinc finger protein 292)
- SEPTIN7 (septin 7)
- ASH1L (ASH1 like histone lysine methyltransferase)
- FMNL2 (formin like 2)
- TCERG1 (transcription elongation regulator 1)
- NBEAL1 (neurobeachin like 1)
- FYN (FYN proto-oncogene, Src family tyrosine kinase)

Gene set: Imiquimod (maleate)_NCI-H596
Imiquimod (maleate) perturbation in NCI-H596 cell line (Tahoe Therapeutics)
